Genome-Wide Change Sharpin Mcf-7 GSE77261 1
Homo sapiens, Enrichr library RNAseq Automatic GEO Signatures Human

Study: GSE77261
Set type: genes differentially expressed between conditions of a GEO RNA-seq study

Up-regulated or higher (250):
LAMP2, PJA2, TFF1, CCDC47, VMP1, KIAA1191, CDCA7, MYB, EIF3B, ATP5PB, UBQLN1, METAP1, RECQL, COPG1, TCOF1, FAM168B, DNAJC13, CNBP, BEX3, MCM2, SGPL1, MYADM, HMGB1, RAB10, BMP7,
H2BC12L, FAM120A, ATF2, GNPNAT1, DARS2, SNX17, ENY2, AK3, KCNK1, PRC1, PGM1, P4HB, GSR, SSU72, LONP1, PGK1, S100A14, TFRC, MDK, SHARPIN, ACTR6, CCND1, ALDOA, ARHGDIG, H2BC5,
MCM7, SNX5, AMIGO2, FAM234A, KRT18, KRT8, BSG, RAB1B, FTL, ATP13A3, CDKN1B, MAPRE1, PAPSS1, GPAA1, AHCYL1, PLOD1, MIS18A, SH3BP5, YWHAZ, DCAKD, ZNF511, RRP1B, TFF3, FGFR4, CERS6,
ECT2, TMEM250, SCD, FAM120AOS, P4HA2, NSF, CBX1, DHFR, RTF2, TIMP3, ADD3, NUDT15, ID3, NGRN, POGLUT3, PFKL, AREG, PRLR, OBSL1, BAMBI, SELENOF, CRKL, RFC3, PFKP, CHPT1,
HACL2, TEX261, PRR11, LDLRAD4, IGFBP2, EIF2A, RBM47, TM9SF3, SEC23A, CDC37, ZNF395, ZHX2, TCF3, TMEM248, DDX21, SERP1, DHTKD1, GSE1, CALM2, SNRNP27, SLC3A2, ATP9A, RBPJ, PFKFB4, ANGPTL4,
MYO1C, ARPP19, SLC7A5, NOLC1, MICU2, ADI1, ARL8B, P2RX4, LDHA, H2BC12, CDC42SE2, PREPL, TPI1, EEF1A2, PKM, TOB1, TMEM9B, TMEM183A, SLC26A2, MTFP1, RAB31, NUCKS1, OCIAD1, ENOSF1, SMC2,
PCLAF, SPOPL, PAICS, IPO4, CKS1B, NRAS, HSPB1, PRP4K, DDIT4, ADAM9, AK4, CDC50A, RPL14, PTBP1, RAB8A, DYNC2I2, PRNP, SMARCC1, NUCLEOLIN, USP22, GPI, CBFA2T3, BCL2, PFKFB3, ATAD2,
CREG1, BNIP3, MLH1, DNAJC2, ADGRG6, PAPOLA, LUC7L2, COMT, MYBL2, ID2, IRX3, EFHD1, FNDC10, MRRF, MIF, DUSP9, HMMR, LXN, TXNDC5, ARL6IP6, BHLHE40, RPS13, SIAH2, CTCF, PKP1,
ANLN, RCN1, ABLIM1, TTC39A, AHCY, MTHFD2, ELP3, HPCAL1, DGKZ, LEO1, TRIM44, UBR7, MUC5B, GID8, MYH9, CANX, RPIA, GAL, PTMA, MYO1D, PRDX3, FADS1, ATL2, TKFC, SETD7,
RPS6KB1, PRPF4, TYMS, HOOK2, HK2, MPDU1, MT2A, MEGF9, ENO1, TCEA1, ATL3, NR3C1, GTF2H1, UXS1, RSBN1, SLC2A1, KCNK15, JAG2, BPNT2, SEPTIN11, KHSRP, RUVBL1, NDRG1, RMDN1, PGM2

Down-regulated or lower (250):
AC010970.2, ACSS1, AEN, AGRN, AHR, AKIRIN1, AMOTL2, ANKIB1, ANKRD11, ANKRD13B, ANKRD13D, AREL1, ARPC1A, ATG9A, ATOSA, ATP13A2, ATXN7L3B, BACC1, BATF, BCAM, BCL7A, BCL9, BLCAP, BLOC1S2, BMF,
BRD3OS, BTG2, C12orf76, CAMTA2, CAPN15, CARM1, CBL, CCNG1, CCNJ, CD99L2, CDC42SE1, CDH3, CDK16, CDKN1A, CELSR3, CEP170B, CERK, CERS2, CGN, CLDN1, CLDN4, CLIP2, CNOT6, COX7A2L, CRIM1,
CROT, CSRNP2, CTDSPL, CTSA, CYP1A1, DDAH2, DENND11, DENND2C, DNAJB9, DNAJC16, DTX3, DVL3, DYNLL2, DYRK1B, EEF2, EGLN2, EHD1, EIF3F, EIF3L, ELMO2, ENC1, ENTPD4, ENTPD6, ENTREP3, EPHA4,
ERBB3, EXTL3, F11R, FAM20C, FAM222B, FAM43A, FAM89B, FBXL16, FDXR, FREM2, FUCA1, GADD45A, GFOD2, GIGYF1, GULP1, HCN2, HELZ2, HIPK2, HMOX1, IER5, IFIT1, IFIT2, IFRD1, IRF9, ISG15,
ITPKC, ITPRIPL2, KCNK5, KCTD10, KHNYN, KIF1B, KIF1C, KLC2, KMT2D, KMT5A, KRAS, L1CAM, LATS2, LIMA1, LLGL2, LMBR1L, LMO4, LRATD1, MAN1A1, MAN2B1, MAP3K11, MAPK8IP1, MAPKAPK2, MARCKS, MCRIP1,
MDM2, MED28, MEX3B, MGRN1, MISP, MKNK2, MPZL3, MT-ATP6, MT-CO1, MT-CO2, MT-CYB, MT-ND3, MT-ND5, MT-ND6, MXD4, MYLIP, NAA60, NBPF14, NECTIN2, NINJ1, NPNT, NRBP1, NTN4, NUDT4, OASL,
PAFAH1B2, PARD6B, PBX2, PBXIP1, PCBP4, PDCD4, PDPR, PHLDA3, PHLPP2, PIP4K2B, PIP5K1C, PLAGL2, PLBD2, PLEKHA1, PLEKHA8, PLPPR2, PNRC2, PPP3CA, PPP6R2, PRKAB2, PRKCSH, PRRT3, PRSS22, PTBP2, PTPN14,
PTPRJ, PUDP, RAB11FIP4, RAB25, RARG, REEP3, RHOC, ROGDI, RP11-192H23.4, RP11-544M22.13, RPS19, S100A10, SAMD4B, SBK1, SELENBP1, SELENOT, SENP2, SENP5, SETD5, SLC12A9, SLC25A23, SLC25A44, SLC35E2B, SLC36A1, SLC44A2,
SLC48A1, SLC9A6, SMARCD1, SMG6, SNN, SPRYD3, SPTAN1, SSR2, ST3GAL1, STAT1, STAT3, STK40, STMN3, STOM, STRADB, SULF1, TAOK2, TAP1, TAPBP, TAX1BP3, TBC1D13, TCF7L1, TEAD3, TET3, THEM4,
TMEM127, TMEM184B, TMEM198, TMEM50A, TMEM79, TNFRSF10B, TNRC6A, TNS3, TOB2, TP53INP1, TPRA1, TPRG1L, TRAPPC1, TSC22D4, TSPYL4, UGDH, USP20, USP46, VAMP2, ZBTB4, ZC3HAV1, ZDHHC18, ZNF219, ZNFX1, ZSWIM8
